# MGS182 Human DMD oxandrolone v untreated PMID 16263771

Organism: Homo sapiens
Source: Enrichr library SysMyo Muscle Gene Sets
Set type: genes differentially expressed in disease samples or models against controls
Resource: http://sys-myo.rhcloud.com/

Down-regulated or lower (69):
AC005943.2 AC239802.1 ACOT13 APOD ARPP19 ATOSA ATP5MC3 ATP5ME CDH5 CHCHD10 CIAO2A CIPC CKMT2 COPS9 CRYAB DMD EEF1A2 FAM162A FBXO32 FHL1 FMNL2 FUNDC2TPM3 GCSH HDDC2 IL17D
LUM MASP2 MFF MGP MOAP1 MRPL36 MRPL41 MSRB2 MTDH MUSTN1 MYL3 MYOZ2 NDUFA13 NDUFA2 NDUFB1 NDUFB10 NDUFS1 NDUFS8 NDUFV2 NGRN NR2C1 PAPOLA PDE4DIP PDLIM5 PFKFB3
PHLDB2 PLN PNPLA8 PPDPFL PPP1R1A PPP2R3C PRDX2 PRDX4 RGCC SARNP SCN7A SDHB SERF1A SERF1B SLC2A5 THBS4 TXLNB UQCR11 UQCRQ

Study: PMID:16263771
